Organism: Homo sapiens
Source: BioGRID ORCS
Library: CRISPRn targeted epigenetic regulator library (Wöhrle, 2019) (CRISPRn, knockout, Cas9)
Format: Pool, negative selection
Genes scored: 179
Analysis: Robust-rank aggregation (RRA)
Hit criterion: Score.1 (RRA score) < -0.5
Study: Ehrenhöfer-Wölfer K (2019), PMID 31406271

Hits (84):
- EP300 (EP300 lysine acetyltransferase): RRA score -7.16
- BRD4 (bromodomain containing 4): RRA score -6.39
- HDAC3 (histone deacetylase 3): RRA score -5.55
- ELP3 (elongator acetyltransferase complex subunit 3): RRA score -5.16
- KDM8 (lysine demethylase 8 (putative)): RRA score -4.74
- PRMT5 (protein arginine methyltransferase 5): RRA score -4.54
- POLR2A (RNA polymerase II subunit A): RRA score -4.35
- KAT2A (lysine acetyltransferase 2A): RRA score -4.31
- CDK9 (cyclin dependent kinase 9): RRA score -4.17
- KAT5 (lysine acetyltransferase 5): RRA score -4.14
- TTF2 (transcription termination factor 2): RRA score -4.11
- TAF1 (TATA-box binding protein associated factor 1): RRA score -4.01
- INO80 (INO80 complex ATPase subunit): RRA score -3.98
- CHD4 (chromodomain helicase DNA binding protein 4): RRA score -3.84
- SETDB1 (SET domain bifurcated histone lysine methyltransferase 1): RRA score -3.45
- KAT7 (lysine acetyltransferase 7): RRA score -3.37
- GTF3C4 (general transcription factor IIIC subunit 4): RRA score -3.17
- TRIM28 (tripartite motif containing 28): RRA score -3.17
- KAT8 (lysine acetyltransferase 8): RRA score -3.13
- HDAC7 (histone deacetylase 7): RRA score -3.12
- SETD2 (SET domain containing 2, histone lysine methyltransferase): RRA score -2.93
- DOT1L (DOT1 like histone lysine methyltransferase): RRA score -2.88
- KMT2D (lysine methyltransferase 2D): RRA score -2.83
- EHMT1 (euchromatic histone lysine methyltransferase 1): RRA score -2.81
- RPL9 (ribosomal protein L9): RRA score -2.77
- PBRM1 (polybromo 1): RRA score -2.77
- SRCAP (Snf2 related CREBBP activator protein): RRA score -2.69
- KMT5A (lysine methyltransferase 5A): RRA score -2.67
- KMT2A (lysine methyltransferase 2A): RRA score -2.54
- NAT10 (N-acetyltransferase 10): RRA score -2.52
- PRMT1 (protein arginine methyltransferase 1): RRA score -2.51
- PRMT7 (protein arginine methyltransferase 7): RRA score -2.32
- SETD1A (SET domain containing 1A, histone lysine methyltransferase): RRA score -2.2
- CDK1 (cyclin dependent kinase 1): RRA score -2.17
- NSD1 (nuclear receptor binding SET domain protein 1): RRA score -2.17
- KDM3B (lysine demethylase 3B): RRA score -2.14
- EP400 (E1A binding protein p400): RRA score -2.12
- CARM1 (coactivator associated arginine methyltransferase 1): RRA score -2.09
- ATRX (ATRX chromatin remodeler): RRA score -2.08
- EHMT2 (euchromatic histone lysine methyltransferase 2): RRA score -2.06
- HDAC1 (histone deacetylase 1): RRA score -2.02
- SETDB2 (SET domain bifurcated histone lysine methyltransferase 2): RRA score -2.01
- NSD2 (nuclear receptor binding SET domain protein 2): RRA score -1.93
- RPA3 (replication protein A3): RRA score -1.82
- PCNA (proliferating cell nuclear antigen): RRA score -1.78
- EZH2 (enhancer of zeste 2 polycomb repressive complex 2 subunit): RRA score -1.64
- KDM4A (lysine demethylase 4A): RRA score -1.58
- SETD1B (SET domain containing 1B, histone lysine methyltransferase): RRA score -1.52
- RPL23A (ribosomal protein L23a): RRA score -1.5
- BPTF (bromodomain PHD finger transcription factor): RRA score -1.44
- HIF1AN (hypoxia inducible factor 1 subunit alpha inhibitor): RRA score -1.34
- KDM6A (lysine demethylase 6A): RRA score -1.26
- SMARCA4 (SWI/SNF related BAF chromatin remodeling complex subunit ATPase 4): RRA score -1.22
- ATAD2 (ATPase family AAA domain containing 2): RRA score -1.18
- JMJD6 (jumonji domain containing 6, arginine demethylase and lysine hydroxylase): RRA score -1.08
- KDM1A (lysine demethylase 1A): RRA score -1.06
- BAZ1B (bromodomain adjacent to zinc finger domain 1B): RRA score -1.06
- HR (HR lysine demethylase and nuclear receptor corepressor): RRA score -1.06
- BRD1 (bromodomain containing 1): RRA score -1.01
- ATAT1 (alpha tubulin acetyltransferase 1): RRA score -0.997
- HDAC6 (histone deacetylase 6): RRA score -0.94
- BRD8 (bromodomain containing 8): RRA score -0.906
- PRDM9 (PR/SET domain 9): RRA score -0.899
- HDAC8 (histone deacetylase 8): RRA score -0.831
- CHD8 (chromodomain helicase DNA binding protein 8): RRA score -0.802
- PRMT9 (protein arginine methyltransferase 9): RRA score -0.799
- SIRT6 (sirtuin 6): RRA score -0.774
- HELLS (helicase, lymphoid specific): RRA score -0.766
- HDAC2 (histone deacetylase 2): RRA score -0.752
- KMT2B (lysine methyltransferase 2B): RRA score -0.742
- TET3 (tet methylcytosine dioxygenase 3): RRA score -0.735
- PADI4 (peptidyl arginine deiminase 4): RRA score -0.726
- JMJD7 (jumonji domain containing 7): RRA score -0.695
- BRD2 (bromodomain containing 2): RRA score -0.677
- SMARCA2 (SWI/SNF related BAF chromatin remodeling complex subunit ATPase 2): RRA score -0.674
- KMT2C (lysine methyltransferase 2C): RRA score -0.648
- BAZ2A (bromodomain adjacent to zinc finger domain 2A): RRA score -0.644
- KDM4B (lysine demethylase 4B): RRA score -0.625
- SIRT4 (sirtuin 4): RRA score -0.601
- PRMT2 (protein arginine methyltransferase 2): RRA score -0.591
- SETMAR (SET and mariner transposase domain methyltransferase): RRA score -0.585
- BRD3 (bromodomain containing 3): RRA score -0.582
- ASH1L (ASH1 like histone lysine methyltransferase): RRA score -0.573
- SNAP47 (synaptosome associated protein 47): RRA score -0.539

Screen: Cell-essential genes in KYSE-70
Cells: KYSE-70 (Cancer Cell Line)
Setup: Timecourse, 18 Doublings
Phenotype: cell proliferation
